Organism: Homo sapiens
Source: Enrichr library LINCS L1000 Chem Pert Consensus Sigs
Set type: genes differentially expressed after treatment with a drug or compound
Resource: https://maayanlab.cloud/sigcom-lincs/#/Download

Up-regulated or higher (248):
A2M ABCB1 ABCC3 ACTA2 ADO AGRN AIM2 ALDH1A3 ALDH3A1 ALDH5A1 AMACR AMIGO2 ANAPC13 ANXA3 APOBEC3G APOL1 AREG ARL6IP5 ARPP19 ATP13A3 BANF1 BCAS3 BEX4 BHLHE41 BTG2
C1R C1RL C1S CADM1 CAMK2N1 CASD1 CCDC86 CCDC90B CCL5 CCN1 CCND1 CCND2 CCNG1 CD200 CD44 CD46 CD52 CDH2 CDKN1A CFB CKB CNN1 COBLL1 COCH COG7
COL4A5 COL4A6 CROT CTPS1 CTSC CTSS CTSZ CXCL10 CXCL11 CXCL8 CYP24A1 DCBLD2 DDB2 DDX60 DEAF1 DEGS1 DIPK1A DNAJC9 DUOX2 DUSP2 E2F2 EED EIF1AY ENC1 ENO2
EPHA2 F2R F5 FAM111A FAM162A FANCL FAS FDXR FERMT1 FHL2 FIS1 FOSB FOSL1 G3BP2 GAMT GAPDH GBE1 GBP1 GCLC GDF15 GGH GNAS GNG11 GOLGA8A GOLT1B
GPR87 GPX2 GSAP GSDME GTF2H5 GTPBP8 HACD1 HBB HERC6 HES1 HLA-DQA1 HLTF IARS2 IFI16 IFI44 IFI44L IFRD2 IGFBP3 IGFBP5 IKBKE IL27RA IL2RB ITGAV JUNB JUP
KCNJ16 KDM5D KRT13 KRT15 KRT19 KRT7 KRT8 KYNU LAGE3 LAMB1 LBH LGALS3BP LXN LY6E MAF MAGEA3 MAGEA6 MEIS2 MET MGP MICU2 MLLT11 MMP7 MRPL33 MSL1
MX2 MXRA5 NBL1 NCAM1 NDUFS8 NELFCD NME4 NOX4 NPY NUAK1 OAS1 OAS2 OLFM4 PCCB PCLO PCNA PDGFC PDLIM7 PFN2 PHLDA1 PHLDA2 PHLDA3 PIDD1 PLAAT4 PLAT
PLCB4 PLK2 PLN PLOD2 PMEPA1 POLR2L PON2 PPBP PTGER4 PTPRM PTPRO QPCT RARRES2 RBM34 RNF128 RNF139 RNF43 RPS27L RRM1 RRM2 RSAD2 S100A2 S100A4 S100A8 SCO2
SEMA3C SESN1 SFRP1 SLC12A8 SLC25A46 SLC5A6 SLCO1B3 SOBP SORD SPARC SPATA20 SPOCK1 STAT1 SUCLG2 SVIL TAP1 TASOR TAX1BP3 TBC1D4 TBX3 TFPI2 TGFBI TGM2 THBS2 TIGAR
TLE5 TM4SF1 TMEM106B TNFAIP3 TNFRSF12A TOR1AIP1 TPM1 TRIAP1 TRIM22 TSNAX TXNDC9 TYMS UBE2E3 USP1 VCAN WSB2 XAF1 XCL1 ZBTB38 ZMAT3 ZMYM2 ZNF512B ZNF692

Down-regulated or lower (245):
ACLY, ACTA1, ACTC1, ADGRG2, ADRA2A, AGR2, ALDH2, ALOX5AP, AMDHD2, APOD, AQP4, ARHGAP5, ASNS, ASS1, ATF4, ATP1A2, BAG3, BCAT1, BLVRB, BTG1, CA2, CALB2, CALCOCO2, CANX, CARMIL1,
CASP7, CCNG2, CCRL2, CD55, CDC25C, CDK19, CDKN3, CDSN, CEBPB, CENPE, CFD, CGA, CHAC1, CHI3L1, CHN1, CIT, CLEC3B, CLIC5, CLU, COL2A1, COL9A3, COLEC12, CPA3, CPD, CPM,
CRCT1, CRIP1, CRK, CTH, CYB5A, CYB5R2, DAPK1, DAXX, DDAH2, DDIT3, DHCR7, DLGAP5, DOCK9, DRC9, DSG1, EIF2S2, EMP2, EMX2, ENO1, ENPP2, EPHX1, ETFDH, EZR, F13A1, F3,
FCGRT, FDFT1, FDPS, FEM1C, FGFR1, FGFR2, FLG, FRAT2, FRY, GAB2, GATM, GLUL, GPM6A, GPM6B, GPRC5B, GSTA1, HAL, HECA, HERPUD1, HK2, HMGB3, HMGCR, HMOX1, HSPA1A, HSPA2,
HSPA5, HYOU1, IL17RB, IL1R2, IMPA2, INSIG1, INSR, IRS2, ISLR, JADE3, KAZN, KIF14, KIF20A, KLK10, KLK11, KLK5, KLK7, LAMP5, LMO4, LPCAT1, LPIN1, LPL, LRIG1, MALL, MAMLD1,
MAP1A, MAP4K4, MAP7, MFAP2, MGLL, MID1IP1, MKNK1, MMP19, MNAT1, MS4A3, MSX1, MT1E, MT1F, MT1G, MT1H, MT1HL1, MT1M, MT1X, MTUS1, NDC80, NDRG1, NFE2L1, NLRP2, NOSIP, NPC1,
NR5A2, NUDT9, NUPR1, OIP5, OLFML1, OLFML2A, OLFML2B, OLFML3, OSR2, PAPSS1, PAPSS2, PBK, PCK2, PCSK5, PDZD2, PDZK1, PELI1, PELI2, PFKFB3, PHGDH, PKP2, PLA2G2A, PLAAT3, PLCB1, PLK1,
PLPP3, PMP22, PODXL, PPP1R3C, PSAT1, PTGDS, PTX3, QKI, RAB11FIP1, RAB9A, RABGGTB, RAP1GAP, RAPGEF5, RELB, RHOH, RNASE1, RPS6KA2, RPS6KA5, RTN2, S100A12, S100P, SAP30, SASH1, SCD, SCGB1A1,
SCGB1D2, SCGB2A1, SCGB2A2, SCRG1, SERPINB2, SERPINH1, SHMT2, SLC1A3, SLC1A4, SLC26A2, SLC39A8, SLC3A2, SLC7A11, SLPI, SNX7, SORBS3, SPAG5, SPARCL1, SPC25, SQSTM1, STAR, STC2, SWAP70, SYBU, TCF7L1,
TCF7L2, TENT4A, TFAP2C, TFF3, TLR4, TNNT1, TPPP3, TPSAB1, TPSB2, TSC22D3, TSPAN13, TSPAN3, TSPAN7, TTK, UPP1, USP7, VSIG4, ZNF165, ZNF395, ZNF586

Gene list: Fluorouracil
